# RFX1

Organism: Homo sapiens
Source: CM4AI KOLF21J CRISPRi Gene Perturbation Atlas, Harmonizome

Up-regulated genes (233):
GRIN2C, STOML3, RBM12B, ANGPTL8, METTL21C, C1orf198, CKLF, CA5A, CYFIP1, FAT2, ESAM, TRABD2B, NPFFR1, SLAMF6, FBXW11, PNMA5, ROPN1B, KIFAP3, MAGED4, CYP26C1, RASA4B, HSPA6, ARMCX5-GPRASP2, PCDHB1, LOC122526780,
DIRAS2, TPSB2, DMRTC2, ZNF593OS, ZNF492, ATP6V0A4, NME7, IHO1, GDF9, SPATA46, PPBP, THTPA, LYPD5, IRF8, UPF1, SLC7A9, MMP20, PRL, ZBTB46, OR2F1, TMEM40, F9, ARNT2, IP6K3, ZC3H11B,
MAS1, DOK7, PGAM4, SDR9C7, MYO1H, RNH1, OR2V2, OR11A1, INSRR, ARMH2, SYT6, SPDYE8, ULK2, C2orf80, SLC17A3, TAAR1, ZSWIM2, HOOK3, IRX1, VWA2, VEGFB, HYAL4, SDK1, SCPPPQ1, ELFN2,
EXOC3L1, RHEX, OCM, CDHR5, HTR1B, H2BC3, TCP1, SCGB1A1, FIBIN, MGAT4D, GPR161, DLL4, GFRA4, OR2AG2, CDV3, KIF7, PADI3, ISL1, TRPM5, SERTM2, SLX4IP, ART4, PRDM1, ATP10D, ARL2BP,
CD300A, TGM4, CTSF, PAGE4, ARRDC5, FAM9C, TOPAZ1, XPA, POTEJ, FAM162B, C11orf87, XPNPEP2, TACR2, PLIN4, TMEM217, GRXCR2, WT1, ADGRE3, HNRNPLL, NLRP9, IRAG2, SLC6A1, EIF3CL, HKDC1, LOC124903372,
OR52N1, HDAC1, CIMIP2C, IGIP, GLP2R, USH1G, OOSP1, TP53AIP1, CYP17A1, GATA4, DMTN, TMEM132E, OIP5, BTNL9, PCDHGA2, PGAM5, RGS22, TMIGD3, THBD, ZNF775, CMTM2, OR2A1, WNT8B, MAJIN, SLX1A,
LPAR5, H2BW2, ADAD2, SULT6B1, RSPH4A, RGPD3, EBF3, RFX3, LRRC49, ENTPD1, GAD1, PRSS22, RGS4, ASCL3, KRT80, TSGA13, UBQLNL, LRTM2, LTB4R2, PIK3CA, PSORS1C1, CYP3A43, PTGER4, RASL12, KRT16,
POU2AF1, RGPD4, B3GAT3, MPRIP, GUCY1A1, PYDC1, HGFAC, PRR15L, INPP1, ZNF551, CYP3A4, SERPINA11, CTCFL, FOXR1, LAT, IGF2, KRI1, PMIS2, RNMT, LAMA1, UPF3B, TUBB8, UBAC2, LILRA2, FOXP3,
PTPRH, RUFY4, CEBPA, PCDHGA12, RAB44, CIROZ, ROPN1, MYO1G, PRB3, TUBA3D, DIP2C, GIPC3, CCDC70, SCN3B, CYFIP2, CDK5R2, STAT3, H2BC8, SLC39A12, CD22, CEP295NL, PARP3, NGB, TMEM42, WNT9B,
ACOT4, ANKRD55, SSX3, ISL2, SERPINB1, C11orf42, UROC1, ITIH2
